# 3hr indomethacin

Organism: Rattus norvegicus
Source: Enrichr library TG GATES 2020
Set type: genes differentially expressed in rat or human cells and tissues after a compound
Resource: https://toxico.nibiohn.go.jp/english/

Genes (30):
Por, Brcc3-ps7, Cdc50b, Cldn25, Cyp8b1, Dipk2a, Fam89a, Got1, Gpx2, Igfbp1, Il6r, Inhba, Mcm10, Mfsd2a, Mlc1, Myorg, Nfil3, Nrip1, Parp4, Pde4b, Plk2, Prkab1, Pyroxd2, Sanbr, Sds,
Serpina3m, Slc13a3, Slc25a32, Uri1, Usp2
